Gene set: Terfenadine_A-172
Species: Homo sapiens
Database: Harmonizome dataset Tahoe Therapeutics Tahoe 100M Perturbation Atlas
Description: Terfenadine perturbation in A-172 cell line (Tahoe Therapeutics)
Set type: drug perturbation
Association: gene-drug perturbation associations by differential expression of gene following drug perturbation
Measurement: gene expression by RNA-seq

Increased expression (100):
SPARC, VIM, MT2A, TMSB10, NDRG1, PLAT, CD44, KCNMA1, PALM2AKAP2, LOX, FLNA, SERPINE1, DCBLD2, RHOBTB3, CALR, BNIP3L, PODXL, RPL37A, HIVEP2, NAV2, CALM1, HLA-B, L1CAM, EEF2, MDM2,
KLF6, C1D, RPS3, PFN1, EIF1, ARL6IP1, NFE2L1, DPYSL2, RPL23, B2M, TOP2A, GAPDH, PRRC2C, KLF7, PEA15, RPS12, YWHAZ, IFITM3, ATXN1, IFI6, PTPN12, ABCA1, RACK1, RPL35A, MKI67,
NAP1L1, RPL26, ATP13A3, ERBIN, RASSF8, ARL5B, MLLT10, RPS8, LGALS1, NUP58, MYADM, RPS17, SLC35F5, NOTCH2, SFTPA2, S100A6, RPL37, YES1, CENPF, SMG1, ADGRE5, ZNF148, TPR, S100A11, FNDC3B,
ACTG1, CAMTA1, RPL36, MMAB, MT1X, ETS1, SET, FAM107B, GPRC5A, RPS19, WSB1, ARPC2, ITSN2, RPS2, RPL31, YWHAG, KMT2E, ITPR3, FTL, ANKRD12, ARPC1B, MKNK2, RPLP1, NFIX, PSMA7

Decreased expression (100):
- IGFBP3 (insulin like growth factor binding protein 3)
- AHNAK (AHNAK nucleoprotein)
- ADAMTS6 (ADAM metallopeptidase with thrombospondin type 1 motif 6)
- COL5A1 (collagen type V alpha 1 chain)
- AKAP12 (A-kinase anchoring protein 12)
- HSPA5 (heat shock protein family A (Hsp70) member 5)
- ABI3BP (ABI family member 3 binding protein)
- FN1 (fibronectin 1)
- ZC3HAV1 (zinc finger CCCH-type containing, antiviral 1)
- NAV1 (neuron navigator 1)
- KCNQ5 (potassium voltage-gated channel subfamily Q member 5)
- SEMA5A (semaphorin 5A)
- IFIT2 (interferon induced protein with tetratricopeptide repeats 2)
- CACNA2D3 (calcium voltage-gated channel auxiliary subunit alpha2delta 3)
- SAMD9 (sterile alpha motif domain containing 9)
- RSAD2 (radical S-adenosyl methionine domain containing 2)
- IFIT3 (interferon induced protein with tetratricopeptide repeats 3)
- RIGI (RNA sensor RIG-I)
- CANX (calnexin)
- COL5A2 (collagen type V alpha 2 chain)
- MX2 (MX dynamin like GTPase 2)
- COL8A1 (collagen type VIII alpha 1 chain)
- MAP1B (microtubule associated protein 1B)
- SLC39A11 (solute carrier family 39 member 11)
- MAP4K4 (mitogen-activated protein kinase kinase kinase kinase 4)
- SLC5A3 (solute carrier family 5 member 3)
- FBN1 (fibrillin 1)
- TPM1 (tropomyosin 1)
- ZBTB20 (zinc finger and BTB domain containing 20)
- PDE4D (phosphodiesterase 4D)
- MYOF (myoferlin)
- FSTL1 (follistatin like 1)
- SORBS2 (sorbin and SH3 domain containing 2)
- TNS3 (tensin 3)
- MACF1 (microtubule actin crosslinking factor 1)
- SQSTM1 (sequestosome 1)
- CDH13 (cadherin 13)
- VCL (vinculin)
- SUCNR1 (succinate receptor 1)
- RPS6KC1 (ribosomal protein S6 kinase C1)
- CUX1 (cut like homeobox 1)
- SOD2 (superoxide dismutase 2)
- RBMS3 (RNA binding motif single stranded interacting protein 3)
- MEIS2 (Meis homeobox 2)
- AUTS2 (activator of transcription and developmental regulator AUTS2)
- MED13L (mediator complex subunit 13L)
- PRSS23 (serine protease 23)
- IL7R (interleukin 7 receptor)
- WARS1 (tryptophanyl-tRNA synthetase 1)
- ZMYND8 (zinc finger MYND-type containing 8)
- TEAD1 (TEA domain transcription factor 1)
- OASL (2'-5'-oligoadenylate synthetase like)
- LRRFIP1 (LRR binding FLII interacting protein 1)
- RPS6KA2 (ribosomal protein S6 kinase A2)
- FRMD4A (FERM domain containing 4A)
- SAMD9L (sterile alpha motif domain containing 9 like)
- SP100 (SP100 nuclear body protein)
- POTEF (POTE ankyrin domain family member F)
- IFIT1 (interferon induced protein with tetratricopeptide repeats 1)
- JAZF1 (JAZF zinc finger 1)
- ANXA2 (annexin A2)
- SLC8A1 (solute carrier family 8 member A1)
- CDC42EP3 (CDC42 effector protein 3)
- DDX60 (DExD/H-box helicase 60)
- LRRC17 (leucine rich repeat containing 17)
- PARP14 (poly(ADP-ribose) polymerase family member 14)
- FNDC3A (fibronectin type III domain containing 3A)
- PLXNA2 (plexin A2)
- COL1A2 (collagen type I alpha 2 chain)
- SH3KBP1 (SH3 domain containing kinase binding protein 1)
- PCDH7 (protocadherin 7)
- DST (dystonin)
- ZFP36L1 (ZFP36 like 1 zinc finger CCCH-type)
- IFIH1 (interferon induced with helicase C domain 1)
- TENM3 (teneurin transmembrane protein 3)
- RUNX1 (RUNX family transcription factor 1)
- AEBP2 (AE binding protein 2)
- VEGFA (vascular endothelial growth factor A)
- IFI16 (interferon gamma inducible protein 16)
- IPO9 (importin 9)
- AGAP1 (ArfGAP with GTPase domain, ankyrin repeat and PH domain 1)
- TPM4 (tropomyosin 4)
- BRIP1 (BRCA1 interacting DNA helicase 1)
- FLT1 (fms related receptor tyrosine kinase 1)
- TFPI (tissue factor pathway inhibitor)
- COL4A2 (collagen type IV alpha 2 chain)
- RAD51B (RAD51 paralog B)
- ADARB1 (adenosine deaminase RNA specific B1)
- TAGLN2 (transgelin 2)
- IMMP2L (inner mitochondrial membrane peptidase subunit 2)
- MSI2 (musashi RNA binding protein 2)
- TMSB4X (thymosin beta 4 X-linked)
- ITGA5 (integrin subunit alpha 5)
- DKK1 (dickkopf Wnt signaling pathway inhibitor 1)
- DLG1 (discs large MAGUK scaffold protein 1)
- HNRNPA2B1 (heterogeneous nuclear ribonucleoprotein A2/B1)
- COL1A1 (collagen type I alpha 1 chain)
- SH3RF3 (SH3 domain containing ring finger 3)
- TNIP1 (TNFAIP3 interacting protein 1)
- GOLGB1 (golgin B1)
